Gene set: CPC008 MCF7 6H-ncgc00167098-01-10.0
Species: Homo sapiens
Database: Enrichr library LINCS L1000 Chem Pert
Set type: genes differentially expressed after treatment with a drug or compound
Resource: https://clue.io/

Up-regulated or higher (31):
CDHR1, CARMIL1, EHMT1, KDM3A, FXR1, RAB11FIP2, HEMK1, DNTTIP2, AGRN, EP300, ACKR4, ARID1A, AAK1, AP3S2, CD81, ASMT, CLN3, ANKRD12, CACNG5, ATPAF2, HS2ST1, CCL5, GPR22, LINC00472, CBFA2T2,
ADA, EIF4B, GRM5, IGFBP2, CACNG4, ADH5

Down-regulated or lower (35):
- KBTBD11 (kelch repeat and BTB domain containing 11)
- CYP1A1 (cytochrome P450 family 1 subfamily A member 1)
- PLXNA1 (plexin A1)
- RPL18 (ribosomal protein L18)
- ATP9A (ATPase phospholipid transporting 9A)
- ZXDC (ZXD family zinc finger C)
- KNG1 (kininogen 1)
- CD55 (CD55 molecule (Cromer blood group))
- ZWILCH (zwilch kinetochore protein)
- ALDH3B1 (aldehyde dehydrogenase 3 family member B1)
- ZNF329 (zinc finger protein 329)
- CCL13 (C-C motif chemokine ligand 13)
- BRD3OS (BRD3 opposite strand)
- ITGA2B (integrin subunit alpha 2b)
- MTCL1 (microtubule crosslinking factor 1)
- ADRB2 (adrenoceptor beta 2)
- MVB12B (multivesicular body subunit 12B)
- INF2 (inverted formin 2)
- IDH3B (isocitrate dehydrogenase (NAD(+)) 3 non-catalytic subunit beta)
- IDH3G (isocitrate dehydrogenase (NAD(+)) 3 non-catalytic subunit gamma)
- CALY (calcyon neuron specific vesicular protein)
- CMPK1 (cytidine/uridine monophosphate kinase 1)
- CASP10 (caspase 10)
- CTNNA1 (catenin alpha 1)
- AOX1 (aldehyde oxidase 1)
- CSGALNACT2 (chondroitin sulfate N-acetylgalactosaminyltransferase 2)
- KCNK5 (potassium two pore domain channel subfamily K member 5)
- ZNF174 (zinc finger protein 174)
- ADAMTS7 (ADAM metallopeptidase with thrombospondin type 1 motif 7)
- AP2S1 (adaptor related protein complex 2 subunit sigma 1)
- PPP1R7 (protein phosphatase 1 regulatory subunit 7)
- ASGR1 (asialoglycoprotein receptor 1)
- TAPBPL (TAP binding protein like)
- CALU (calumenin)
- DLGAP1 (DLG associated protein 1)
